Set: BRD-K09638361_-666_HEPG2_6.0_h_10.0_um
Species: Homo sapiens
Database: Harmonizome dataset LINCS L1000 CMAP Signatures of Differentially Expressed Genes for Small Molecules
Set type: small molecule perturbation
Association: gene-small molecule associations by differential expression of gene following small molecule perturbation
Measurement: gene expression by L1000 assay

Increased expression (59):
1060P11.3, ADM, ANXA3, AREG, ATF3, CAST, CCNA1, CD24, CD9, CDKN1A, CLEC5A, CLIC4, CST7, DPYSL3, DYNLT1, ELANE, EZR, FOSL1, GABPB1, GAL, GPM6B, HEBP2, HMG20B, IDO1, INHBA,
KRT6B, MAFF, MAP7, MCUB, MICALL1, MS4A3, PALLD, PAWR, PDLIM5, PERP, PLAU, PRTN3, PSCA, PTX3, QPCT, RAPGEF5, RBKS, RFX5, RND3, S100A12, SAT1, SERPINB2, SERPINB5, SERPINE1, SLC7A11,
SOD2, STK17A, TM4SF1, TPD52, TPM4, TRIB3, UPP1, VAT1, VEGFA

Decreased expression (49):
ADRB2, AKR1C1, AKR1C2, AKR1C3, ANXA6, APOD, BEX3, CD14, CD36, CEBPA, CMAHP, DLK1, GAS1, GATA3, GPX3, HELLS, HSD17B11, IFI27, IFI44, IFI44L, IFI6, IFIT1, IFITM1, IFITM2, ISG15,
ITM2A, LGALS3BP, LMNB1, LPCAT1, LTBP3, MAP2K6, MX1, MX2, NREP, PAPSS2, PLEKHB1, PROM1, PSMD10, RHOBTB3, RXRA, SKP2, SORL1, SULT1A1, TARBP1, TNFSF10, TSPAN3, UCP2, WFDC2, ZW10
